Gene list: Genes Up-Regulated In Human HD Cingulate Cortex Vs Control PMID32070434
Species: Mus musculus
Database: Enrichr library HDSigDB Mouse 2021
Study: PMID:32070434
Set type: gene signatures collected for Huntington's disease research
Resource: https://www.hdinhd.org/

Genes (414):
A4galt, Abcc2, Adam28, Adamts1, Adamts2, Adgre1, Adgrg7, Adipor2, Adora3, Adprh, Aebp1, Ahnak, Ajuba, Alox5ap, Angpt1, Angpt2, Ankrd22, Aplnr, Apold1, Aqp1, Armc12, Atad3a, Atoh8, Azgp1, B4galnt2,
B4galt1, Bag3, Barx1, Bcar3, Bcl6b, Bnc2, C1qa, C1qb, C3, C3ar1, C4b, C7, Casp4, Cass4, Cavin2, Cbs, Ccdc194, Ccl2, Ccr1, Ccr2, Ccr5, Cd109, Cd14, Cd163, Cd37,
Cd4, Cd44, Cd74, Cd86, Cd93, Cda, Cdc42bpg, Cdh23, Cdk2, Cebpd, Chrm5, Chst3, Chst5, Ciita, Ckm, Clec18a, Clec4d, Clec4e, Clec5a, Clic1, Clmn, Cmklr1, Cmtm7, Colec12, Comp,
Cp, Cryab, Cryba1, Csf1, Csf1r, Csf3, Csf3r, Ctss, Cxcl10, Cxcr1, Cxcr2, Cyba, Cyp19a1, Cytip, Dapp1, Ddit4, Ddit4l, Depp1, Dock2, Dock8, Dok1, Ebi3, Efna4, Egfr, Emp1,
Emx2os, En1, Evc2, Evi2, Evx1, Fam151a, Fam167b, Fam89a, Fbln1, Fbxl7, Fcgbpl1, Fcgr2b, Fcrla, Fezf1, Fgr, Fkbp5, Flt1, Fndc11, Fosl1, Foxa3, Foxd1, Foxf1, Foxj1, Fpr1, Fzd2,
Fzd7, Gab3, Gabrr2, Galnt15, Gapt, Gata2, Gbp2b, Gem, Gfap, Gja1, Gja4, Gja5, Gli1, Gli2, Glis3, Gmnn, Gmpr, Gpr146, Gpr183, Gpr4, Gpt2, Grtp1, Gys2, H2aj, Hand1,
Hand2, Hcls1, Hdac1, Hic1, Hif3a, Higd1c, Hk2, Hmox1, Hoxa10, Hoxa11, Hoxa5, Hoxc10, Hoxc12, Hoxc13, Hoxc4, Hoxc8, Hoxd10, Hoxd11, Hoxd9, Hp, Hpgds, Hsd11b2, Hspa1a, Hspa1b, Hspb1,
Hvcn1, Icam1, Id3, Ifitm1, Ifitm2, Ighg1, Igkc, Ikzf1, Il13ra1, Il15ra, Il17rb, Il18, Il18r1, Il1r1, Il1r2, Il2rg, Il9, Inpp5d, Ip6k3, Irak3, Irf8, Itga5, Itgb2l, Itgb4, Itpkb,
Itprip, Kcne3, Kcne4, Kcnj13, Kcnj15, Kif1c, Klhl6, Lair1, Laptm5, Lat2, Lbp, Lbx1, Lbx2, Lcn10, Lcn6, Lcp1, Lef1, Lgals9, Lhx1, Lilra5, Lmntd1, Lrg1, Lrp4, Lrrc32, Lyve1,
Maff, Marchf3, Mecom, Mfng, Mmel1, Mmrn1, Mnx1, Mob4, Mpzl2, Mrgprf, Ms4a14, Ms4a4a, Ms4a7, Msln, Msr1, Mthfd2, Mybph, Myot, Mzb1, Nanog, Ncf4, Ncmap, Nde1, Nfam1, Nfatc1,
Nfatc2, Nfkb2, Ngfr, Nkx6-1, Nlrc5, Nos3, Npc1l1, Nup210l, Nwd1, Osmr, Otos, Padi2, Papolb, Pard3, Parvg, Pax1, Pcdhgb6, Pck1, Pdgfrb, Pdgfrl, Pdk4, Pecam1, Phyhd1, Pik3r6, Pilrb2,
Pitx1, Pitx2, Pkn3, Pla1a, Plac8, Plcg2, Plekhf1, Plin1, Plin4, Plod3, Pon2, Pou4f1, Pou4f2, Ppbp, Prkx, Prok2, Prrg4, Ptafr, Ptpn6, Ptprc, Pxdc1, Rab20, Ranbp3l, Rasl12, Resp18,
Rftn2, Rfx4, Rgs1, Rgs18, Ripk4, Rnase6, Runx3, S100a11, S100a4, S100a8, S100a9, Samd11, Sap25, Sash3, Scin, Selenop, Sell, Selplg, Sema3f, Serpina5, Serpine1, Serpinh1, Sgo1, Sh2d1a, Sh2d2a,
Shox2, Sipa1, Six5, Six6, Slamf8, Slc11a1, Slc14a1, Slc15a3, Slc16a9, Slc1a5, Slc23a3, Slc27a6, Slc2a5, Slc39a12, Slc51b, Slc52a3, Slc6a12, Slc7a2, Slc7a7, Slco4a1, Smad6, Smtn, Snai1, Snx20, Socs3,
Sox9, Spn, Spp1, Srarp, Srgn, Stab1, Steap4, Ston1, Stx11, Sult1b1, Syk, Sytl4, Tasl, Tbx15, Tbx5, Tesl2, Tfap2c, Tfec, Tgfb3, Themis2, Tinagl1, Tjp2, Tldc2, Tlr1, Tlr2,
Tlr3, Tlr4, Tlr5, Tlr6, Tlr7, Tlr8, Tmem156, Tmigd3, Tmt1b, Tnfrsf10b, Tnfrsf11b, Tnfrsf12a, Tnfrsf1b, Tnfsf8, Tpd52l1, Tpsb2, Trip10, Tspan11, Tubal3, Tulp1, Txnip, Tyrobp, Ucp2, Uhrf1, Ulbp1,
Vsig4, Vsir, Was, Wfikkn2, Wwtr1, Yap1, Ybx3, Zbed6, Zc3h12a, Zfp36, Zfp36l1, Zfp36l2, Zic2, Zic5
